PANO1
Homo sapiens, CM4AI KOLF21J CRISPRi Gene Perturbation Atlas, Harmonizome

Up-regulated genes (210):
TIGD2, CCNB3, ALDH3B2, TUBA3D, SLC35G5, COL17A1, SCN3A, RAVER1, ITIH2, MLANA, ADAM2, MYOG, MYBPC1, RAB11B, SPX, KCNE4, ABCG5, C1QL2, DRC7, DKK2, UBA7, MGP, TAS2R50, TMEM101, GML,
MTTP, MCM2, IFIT1B, PGR, ACKR1, C1QTNF9, NOBOX, APOBEC3H, FAM135B, HSD17B11, DYDC1, ZIC3, CHRNB4, IL40, OR5V1, CCDC15, GFRA3, CD300LG, RPL27, NDUFB3, CPA3, P2RY6, LIM2, PENK, GJA3,
IL22RA1, CLDN5, THOC6, PCDHB7, LYPD1, TAS2R46, OLFML2B, ADAMDEC1, CFB, HSPD1, TNFRSF19, GARIN1A, PTCRA, SPDYE11, PIWIL1, SLC17A6, RNASEH2B, SYCP1, RTN4RL1, PRXL2C, OR5B2, TAS2R3, CD9, GLYATL1B, CYB5D2,
MPG, HKDC1, UBL4A, ACD, DAND5, COL26A1, ACSL1, FGR, SEC14L3, ZNF804B, CCDC17, FAM86B1, ZNF831, GIPR, UNC13C, TFPI, GAL3ST2, OLAH, TARP, WWP1, CEBPE, ASIC3, KCNJ6, H3-4, ATP6V0D2,
NRN1, RAET1E, RPF2, C20orf202, TRPM5, S100A2, FIMP1, ATP5MK, NOTCH2, KLF15, HBM, NANOS2, C6, NRGN, DRICH1, LGR6, ADH1A, OR52E5, REG1A, SH3D19, LDHAL6B, STX10, POU4F1, DSG3, TLE7,
DYNC2I2, UGT2B4, AARS2, CLCNKB, WFDC9, AHSG, INHBB, MRPS21, VTCN1, LRRC15, PXT1, GMCL2, C1orf232, METTL22, LRRTM2, RPL37A, C10orf90, APOA5, ACCSL, COL15A1, GPS1, RASAL3, NPBWR1, GSC, PCDHA3,
IL36G, OR52N2, SIGLEC1, NXNL1, SEMA4A, DHRS7C, GSC2, CNIH2, INO80B, GNA15, SLC10A5, FEV, YIF1A, IGFBP1, CERKL, SPATA16, SQOR, CENPV, CXorf58, CXCR5, MS4A15, ZNF648, S100Z, SOWAHD, PBOV1,
BTBD19, CCDC188, NT5C1A, SLC12A3, CFAP119, CD22, TP73, SIRPD, TM9SF1, TBX20, CDH15, RHEB, LEPROT, RNF214, VPS28, CGB2, MTSS1, BMX, BMP3, MYOZ2, BTBD16, TIMM8A, RALGDS, ASB10, PDGFD,
PEAR1, CAMK2A, TGM6, CAAP1, KCNA5, LRCOL1, POU5F2, RPE65, GBP6, TEX12
